CPC002 VCAP 6H-camptothecin-10.0
Homo sapiens, Enrichr library LINCS L1000 Chem Pert

Set type: genes differentially expressed after treatment with a drug or compound
Resource: https://clue.io/

Up-regulated or higher (106):
WSB2, RNF34, TNK2, NPR2, LETM1, WSB1, DPYSL4, PRNP, LARP1, DOK4, BAG4, IL22RA1, IL16, C11orf71, ST3GAL6, WNT7A, SLC30A10, SLC3A2, WWOX, NPAS2, PTGDR, TGM2, PRCP, ITCH, GTF2E2,
EDA2R, CCDC59, CHD5, KDELR2, XK, GHR, OR10J1, HEATR1, AREG, ADAMTS8, AFF1, MELK, HLTF, DPT, PMPCA, ASB4, KIF22, ANXA7, FAM135A, TOX4, HTR5A, TNPO2, NTRK2, ADRA1A, RFPL2,
FAM234B, ERBB3, PLXNA1, RAB3GAP2, CTAGE1, NFIL3, CREB1, ABHD5, KAT8, ABCC6, SASH3, SLC25A4, AURKA, CACNA1I, GUF1, DPF2, INVS, STK10, NR0B1, ARHGAP12, CASP1, ANK1, ARHGAP22, ITGB3, BCL7B,
DNAJC6, AHCYL2, COPZ1, BBIP1, ANP32A, ARHGAP19, ADAM17, PGRMC1, KAZN, TM9SF1, ANK2, CLEC16A, ACAA2, CDC14A, CDKN2A, SEC63, SULT1E1, MAP3K7, IFNA2, IMPDH1, NOX4, OSM, HNRNPA3, PLXDC1, BRAP,
RGS5, AASS, HUS1, HIGD2A, SPIDR, RFX1

Down-regulated or lower (61):
- ABLIM1 (actin binding LIM protein 1)
- ACTR5 (actin related protein 5)
- ADAMTS2 (ADAM metallopeptidase with thrombospondin type 1 motif 2)
- AGK (acylglycerol kinase)
- AHNAK (AHNAK nucleoprotein)
- AKR1C1 (aldo-keto reductase family 1 member C1)
- ALDH4A1 (aldehyde dehydrogenase 4 family member A1)
- ALDH9A1 (aldehyde dehydrogenase 9 family member A1)
- AP3S2 (adaptor related protein complex 3 subunit sigma 2)
- APRT (adenine phosphoribosyltransferase)
- ARHGAP28 (Rho GTPase activating protein 28)
- ARHGAP35 (Rho GTPase activating protein 35)
- ASMT (acetylserotonin O-methyltransferase)
- ASS1 (argininosuccinate synthase 1)
- ATP2C1 (ATPase secretory pathway Ca2+ transporting 1)
- ATXN10 (ataxin 10)
- BABAM2 (BRISC and BRCA1 A complex member 2)
- BAD (BCL2 associated agonist of cell death)
- BEX4 (brain expressed X-linked 4)
- CCDC40 (coiled-coil domain 40 molecular ruler complex subunit)
- CCNC (cyclin C)
- CD163 (CD163 molecule)
- CDSN (corneodesmosin)
- CENPC (centromere protein C)
- CHIC2 (cysteine rich hydrophobic domain 2)
- CIAO3 (cytosolic iron-sulfur assembly component 3)
- CLEC1B (C-type lectin domain family 1 member B)
- COG7 (component of oligomeric golgi complex 7)
- CROCC (ciliary rootlet coiled-coil, rootletin)
- CSRP1 (cysteine and glycine rich protein 1)
- CTSD (cathepsin D)
- CYLD (CYLD lysine 63 deubiquitinase)
- DFFA (DNA fragmentation factor subunit alpha)
- DIAPH1 (diaphanous related formin 1)
- EED (embryonic ectoderm development)
- EML3 (EMAP like 3)
- ETFB (electron transfer flavoprotein subunit beta)
- EVA1B (eva-1 homolog B)
- GATA3 (GATA binding protein 3)
- GP2 (glycoprotein 2)
- HMGN4 (high mobility group nucleosomal binding domain 4)
- HNRNPH2 (heterogeneous nuclear ribonucleoprotein H2)
- HOXD10 (homeobox D10)
- HPRT1 (hypoxanthine phosphoribosyltransferase 1)
- IARS2 (isoleucyl-tRNA synthetase 2, mitochondrial)
- IGFBP1 (insulin like growth factor binding protein 1)
- KAT6A (lysine acetyltransferase 6A)
- KLHL21 (kelch like family member 21)
- LAGE3 (L antigen family member 3)
- LHFPL6 (LHFPL tetraspan subfamily member 6)
- LONP2 (lon peptidase 2, peroxisomal)
- MYL9 (myosin light chain 9)
- OXCT1 (3-oxoacid CoA-transferase 1)
- PARP1 (poly(ADP-ribose) polymerase 1)
- RHOV (ras homolog family member V)
- RPL39L (ribosomal protein L39 like)
- SFN (stratifin)
- SMNDC1 (survival motor neuron domain containing 1)
- SORBS3 (sorbin and SH3 domain containing 3)
- TGFBR2 (transforming growth factor beta receptor 2)
- ZNF862 (zinc finger protein 862)
